# RIEG2

Organism: Homo sapiens
Source: Harmonizome dataset LINCS L1000 CMAP CRISPR Knockout Consensus Signatures
Set type: gene perturbation
Association: gene-gene associations by differential expression of gene A following perturbation of gene B
Measurement: gene expression by L1000 assay

Rieger syndrome 2 (NCBI Entrez Gene Database, 6012)

Increased expression (248):
SPRED2, CASP10, CRYAB, IFI27, ATF3, MAL, FABP7, IFIT1, MX1, IFI44, IFI44L, AQP3, SSBP2, EDNRB, FABP4, TUBB2B, CLIC5, GNAS, MGLL, CXCL12, PHLDA1, LMO2, KYNU, TSPAN8, MYBPC1,
ASS1, SRPX, DHRS2, CXCL8, EGR2, AOC1, TSPAN7, ISG15, LGALS3BP, RCAN1, IFITM1, ABCA8, FEZ1, VWF, PLP1, CD93, BHLHE41, TGFBR3, CXCL5, ANK2, KLHL41, NRN1, PDGFD, OLFML3, S100P,
S100B, NID1, JPT1, QPRT, TFF1, ID4, MATN2, GPM6B, IFIT3, ADAMTS5, XPO7, XIC, MAGEA3, IFI6, RTN2, IL13RA2, BST2, TNNC1, MCL1, FCGBP, SPRY1, NLGN4X, AKR1B10, PPARG, GABARAPL1,
IL6ST, LGALS1, CDKN1A, BIRC3, RHOF, QKI, DKK1, GPRC5B, UGT2B28, LRP4, ERAP2, MTUS1, SPRY2, SELL, FNBP1, HOMER1, ADGRG2, SPARC, TAC1, FBLN5, MEOX2, CFI, LMCD1, PLIN2, MX2,
OXTR, TCIM, EMP1, FHL1, ITPRID2, ARPP19, DEFB1, SST, TPBG, FAR2, HERC5, TYRP1, ITIH5, CDH5, GPRC5A, CRISPLD2, SLC67A1, LCP1, BEX4, ZIC1, CLTB, MAGEA12, GIMAP6, GPX3, COL14A1,
S100A10, TM4SF1, NSG1, RBMS1, CRK, LAMC1, PELI1, ASAP1, AREG, TMEM176B, H2AC6, ZMAT3, CALB1, LYPD1, SCG5, LPIN1, INAVA, MBD1, DUSP5, DDX11, PLAT, MCAM, FGF1, MT2A, LAMP3,
HSPB8, OLFML2A, GATM, FCGR2A, RET, SRPX2, PNMA8A, RHOBTB3, CTSS, OSBPL9, PLLP, MIA, JUND, APOD, KLK10, LAMA2, STK17A, TSC22D2, TSPAN13, IVNS1ABP, BCAT1, SLC39A4, PFKFB3, CX3CR1, ICAM2,
ATP1A2, ABLIM1, SLC2A10, MEN1, HSP90AA1, IFI16, MYOT, ITGA6, JAM3, ETV5, SYNM, HMGCS1, LHFPL6, SASH1, RELB, THBS4, NES, TFDP2, RUNX3, PSMD4, MBNL2, SLN, SP110, RAB8B, PDE4B,
DKK3, OAS3, KCNJ16, PGCKA1, GAS7, HCLS1, CKM, LY75, STK10, G0S2, DYNLL1, LEF1, ITM2A, LGALS4, PMP2, ZNF106, C1S, AHR, RNF167, CAST, CASP7, BDH2, MYO1C, POPDC3, CD99,
CYP1A1, SFRP1, ELF1, EEF1A2, RRAGD, TPM3, TUBB2A, LGALS13, MSN, ALDH3B1, SPOCK2, SCUBE2, FOSL2, MYL2, LAMP5, COQ8A, CSRP3, MT1H, HMOX1, ACTA2, PTGER4, KLF4, OAS1

Decreased expression (248):
RPS4Y1, MAP7, TPSAB1, TMEM158, HERPUD1, BCL11A, SLC38A1, SPOCK1, CEBPA, DNAJA3, MICAL2, NRGN, MMP9, DSP, SFTPA2, CXCL9, CRLF1, CIAO3, ENC1, SFTPB, WDR7, CPA3, CD9, KDM5D, ALDH3A2,
CHKB, NVL, THAP12, CHI3L1, JAG1, TOX3, BPIFA1, BANK1, PLOD2, CDK14, RPL10, FASN, MRPL12, NUPR1, RANBP1, HDHD5, NUDT11, EIF1AY, PAK1, ODC1, GALNT1, C4BPA, PLA2G7, MAP3K5, STK39,
TBL1X, PRG2, AMIGO2, AZU1, ZBTB18, CRYM, GPX1, PRTN3, GSAP, SLC6A8, IMPA2, SFTPD, CKS2, TSPOAP1, ELANE, E2F2, ZNF652, PPP3CA, DDAH1, F5, ASPN, LDOC1, VPREB3, COG7, PDIA4,
OVGP1, RAPSN, SH3BGRL, AUTS2, INSIG1, GNA11, DKFZP586I1420, CALD1, EPHA4, ZNF395, IKBKE, LYN, KIAA0930, PID1, PRKACB, ENPP1, CENPM, IL7, ARHGEF4, TMSB15A, MTMR1, DEGS1, GRK2, IPO9, CKAP4,
CTBP2, GINS1, PTK2, SORBS2, KRAS, BAD, PHACTR2, BSG, PCP4, MBL2, ELOVL6, HP, SCGB1A1, PSMF1, EML3, COL10A1, PAX5, MIOS, GAPDH, RNASE2, CST6, VEGFA, GALNT3, BASP1, MIR124-1HG,
HMGB3, BLNK, APOC1, LMO3, CAMP, PAXIP1, STEAP3, FAM3C, SULF1, MRTFB, ZNF544, CERK, ACAN, ATXN10, ADAM9, APMAP, ASGR2, HEBP2, CNTNAP2, SFTPC, CELSR1, HMGB2, TMEM106C, MYB, SHROOM2,
NPEPL1, CST7, ATP6V0E2, PRODH, NUDT1, PAEP, CBX6, RMI1, CD79B, CD52, ZNF331, PLA2G4A, SLC26A2, LTBP1, CD320, PTMS, SLC27A5, MZT2A, PLXNB1, RLIG1, APLP2, P4HB, LILRA4, GULP1, FCRL2,
GADD45G, CDK13, DDX3Y, TCL1A, SELENBP1, COL2A1, TIMM22, KCNS3, DCXR, CYFIP1, KHDRBS3, RAC3, KLK2, DLX5, TWF1, TARDBP, PAPSS1, RALGPS1, KLK3, TIPRL, CNOT4, MS4A3, UXT, HSD17B6, DEK,
EFR3A, SOX9, LMNB2, POLD1, CREB3L2, AKAP9, EPHX1, NNMT, KIF20A, HIRA, FIS1, POLE2, CLEC10A, CBY1, HLA-DQA1, NEK2, SSX2IP, NDUFA5, COL4A5, ROGDI, PAWR, BCAT2, NETO2, EREG, PTPRF,
RAMP1, H2AZ2, PERP, NPM3, TENT4A, SCO2, AKR1B1, EEF1E1, EIF5A, KCNG1, TMEM14B, BDKRB1, BPHL, RACGAP1, TXNRD2, MBOAT7, TMEM106B, DSE, RWDD1, SMARCB1, DGS2, SLC3A1, GLUL

Link: https://ncbi.nlm.nih.gov/gene/6012
